Gene set: Regulatory Colonic Lamina Propria GSE71304 1
Species: Mus musculus
Database: Enrichr library RNAseq Automatic GEO Signatures Mouse
Study: GSE71304
Set type: genes differentially expressed between conditions of a GEO RNA-seq study

Up-regulated or higher (250):
2810039B14Rik, 3110053B16Rik, 4930444P10Rik, 4930519G04Rik, 5730480H06Rik, 9330159F19Rik, Abcb9, Abcc2, Abcd4, AC182748.3, Acer2, Acvr1c, Adra1a, Agmo, Amph, Ank3, Ano5, Aox1, Areg, Arhgap6, Armc9, Atp1a3, Bglap3, Bhmt2, Bnip5,
C730034F03Rik, Ca10, Cacng2, Cadm2, Ccl1, Ccl20, Ccl5, Cd200r2, Cd300a, Cdkn1a, Ceacam20, Celf4, Cfap74, Cfap91, Cfap97d2, CH36-169F23.5, Chat, Cntd1, Col18a1, Col6a2, Colec12, Coxfa4l3, Ctnna3, Cyp2j5, Cyyr1,
D130007C19Rik, D7Ertd443e, Dbt, Dgat1, Dlx6, Dmd, Dmtf1l, Dusp16, Duxf4, Epas1, Ephb2, Eps8, Eral1, Fastkd1, Fastkd3, Fbn2, Fdxacb1, Fsip2, G530012D18Rik, Gabrb1, Gabrq, Gad2, Galnt5, Gas2l3, GM10025,
Gm12439, Gm13002, Gm13155, GM13225, Gm13312, Gm13615, Gm14659, Gm14740, Gm14849, Gm15185, Gm15812, Gm18451, Gm20449, Gm2066, Gm2244, Gm2316, Gm28136, Gm28270, Gm28328, Gm28969, Gm29484, Gm3973, Gm44845, Gm6198, Gm6811,
Gm7416, Gm8178, Gm8752, Gm8839, Gm9964, Gnaq, Gpr146, Gpr157, Gria2, Grk3, Gsdmcl2, Gzmb, Hilpda, Hoxc9, Hsf2, Ifng, Iho1, Il11, Il5ra, Il9r, Ildr2, Insr, Ipmk, Kcnc1, Khdrbs2,
Kynu, Lair1, Lingo1, Lrp2, Lrp4, Lrrc7, Mdm4-ps, Mgat4c, Mis18bp1, Mlip, Mlph, Mmp16, Mrgpra3, Ms4a7, Mxd1, Myo6, Myzap, Naaa, Nalf1, Nat8f6, Ndnf, Nkg7, Nkx2-1, Npl, Nrxn1,
Nrxn2, Ntm, Ntrk2, Nxph1, Onecut1, Ovgp1, Pcdh10, Pcdhb5, Pcsk5, Pde1c, Pde3b, Pde6a, Pde7b, Phkg1, Phykpl, Plcd4, Plce1, Plekhh2, Pnpla1, Potefam3a, Pou3f3, Ppp2r3a, Psg19, Psg23, Psg28,
Psmd13, Ptcra, Ptges3l, Qpct, Ramp3, Rasgrf1, Rasl12, Rbm8a2, Rdh1, Rgs6, Rnf222, Robo2, RP23-324J18.1, RP23-35L23.2, RP24-502D8.3, RP24-560O24.2, RP24-96N12.4, Rpl17-ps10, Rsad1, Rtp3, S100a16, Sash1, Siglecl2, Slc1a3, Slc2a2,
Slc6a18, Slfn9, Smpd3, Soat2, Sox5, Sp140l1, Steap2, Ston1, Sv2c, Svil, Svopl, Sycp1-ps1, Sytl3, Sytl4, Taf6, Tbx18, Tdrd5, Tead1, Tfap2a, Tfpi, Themis, Thsd7b, Tlcd5, Tmc4, Tmem229a,
Tmem267, Tmem278, Tnfsf15, Tram1l1, Txnl4b, Uba1y, Ube3c, Ugt1a6a, Ulk4, Unc80, Vmn1r-ps128, Vmn2r42, Vmn2r47, Vmn2r69, Vps37b, Vps50, Wscd2, Zbtb10, Zbtb18, Zbtb8a, Zfp791, Zfp976, Zfp998, Zkscan2, Zmat1

Down-regulated or lower (250):
Tor4a, Cxcr5, Crmp1, B3galnt2, Cd226, Prnp, Ctss, Tmem131, Itm2b, Sdc4, Trmt10b, Psmc4, Slc15a3, Actr8, D630039A03Rik, Ccdc181, Rassf5, Gtf2h3, Tmem176b, Lars2, Gm10108, Ndufs5, Slc25a24, Pigp, Zkscan14,
Tomm70a, Prkra, Tmf1, Lrrc8a, BC023829, Mindy2, Tuba1c, Gm7336, Pak1ip1, Plin2, Ighm, Supt16, Nrp1, Cd200, Frmd6, Glrx, RP23-220F20.2, Ly75, Lrrfip2, Gfm1, Thap7, Col12a1, Siglecg, Gcc2, Angptl2,
Mturn, Tmem176a, Mgat1, Trim2, Rlig1, Ramp1, Dynlt3, Alkbh3, Zfp775, Urb2, 1110065P20Rik, Rbbp7, Pard6g, Abcf3, Lamc1, Timp2, Krcc1, Kif20a, Ehd3, Havcr2, Pdss1, Gm8818, Rorc, H4c14, Alkbh4,
G6pdx, Avpr2, Pcbp3, Galnt17, Pomt1, Calcoco1, Npat, Exd2, Rpl18-ps1, F2rl1, Trim8, Usp22, Sigmar1, Ccr6, Rrp36, Iigp1, Kctd11, Peg12, Spen, Irf2bpl, Sdad1, Psip1, Cbr1, Ckb, Phyh,
Tox, H2-Ob, Zfhx2, Ctcfl, Ubtd2, Galm, Klhl32, Usp1, Fmnl2, Pdcd7, Kbtbd11, Frmd5, Vim, Dctn5, Kcnk7, Prmt2ip, Eif3s6-ps4, Ccdc74a, Rrad, Laptm4b, Il1r2, Igha, Mrpl23-ps1, Cd79b, Kif5c,
Tsc22d4, Jazf1, Dnajc30, Tbpl1, Lta, Acat1, Rasal1, Tspan32, Gltp, Marcks, Wdr6, Samd10, Rprd1b, Tdrkh, Cd74, Gas2, S100a4, Slc37a2, Il1rn, Ncmap, Pacsin1, Slc33a1, Ppcs, Sgpp1, Ybx3,
Zfp646, Fam3a, Ca3, H4c12, Dhx29, Rbl2, Gm14044, Szt2, Ilf3, Crcp, Pdcl3, Lrig2, Ccdc28b, Dynlt1b, Rraga, Cmtm6, Spock2, Txnip, Nebl, GM15662, Atp6v0d2, Ddx10, Foxk1, Kifc2, Rras,
C2cd4b, Cd81, Tbcc, Cdc42ep3, Cd101, Lpcat4, Vcpip1, Pik3ip1, 4833439L19Rik, Tec, Mrpl32, Sec23a, Dhrs3, Carinh, Ylpm1, Gbp2b, Daxx, Gnaz, Zfand6, Cyria, Avpi1, Irak3, Gdap1, Ctse, Pam16,
Cacnb1, 4921524J17Rik, Septin7, Coasy, Slc17a9, Chst2, Adam9, Palb2, Idua, Matn2, Il6ra, D630003M21Rik, Gm15542, Gsdme, Il1r1, Ptpn3, Tnfrsf1a, H1f4, Hrh2, Rasgef1a, Ybx1, Pkp4, Uchl3, H2-DMa, Gpc1,
Bmp2k, H4c17, Ginm1, Rapsn, Pgpep1, F2r, Exosc1, Cops7a, Gstm5, Slc45a4, Cyb5a, Nxt1, Myo18a, Kmt5a, Atg3, H1f3, Coa6, Cxcr3, Ankle2, Igf2r, Kmt2a, Cpd, Lclat1, Dnajc27, Rgs10
